Gene set: Propylene Glycol-2000 mg/kg in Water-Rat-Kidney-5d
Species: Rattus norvegicus
Database: Enrichr library DrugMatrix
Set type: genes differentially expressed in rat or human cells and tissues after a compound
Resource: https://ntp.niehs.nih.gov/drugmatrix/

Up-regulated or higher (411):
Aard, Rbm8a, Cth, Rhot1, Atp6ap2, Hmga2, Slc12a2, LOC100910973, Ccni, Olr1, Cyb5b, LOC103690178, Gdi2, Clic4, Btbd1, Snx3, Prph, Vamp2, Cxcl16, Acp5, Calm3, Serp1, G3bp2, Smad4, Tmem183a,
Smagp, Rab29, Fads1, Rock2, Ptgr2, Ctsc, Ccdc47, Pgap6, Retsat, Tmlhe, Rtl8a, RGD1564906, Inpp5b, Idh3g, Srrm2, Rnf181, Stx7, Hadh, Kiaa1191, Septin4, Suox, Pcbp1, Anp32a, Acadm, Npm1,
Pah, Mtch2, Fmo3, Igfbp5, Mrps5, Mrpl17, Cyb5a, Ppp1cc, Tff3, Ermp1, Unc5a, Atad1, Dhtkd1, Hnrnpf, Cox18, Prpf4b, Amacr, Rbpms2, Lage3, Sec31a, Slc7a9, Pyroxd2, Mtmr6, Rnf10, Hoga1,
Tmem176a, Bex3, Slc3a1, Ppp2r1b, Pgrmc1, Ninj1, Ldhd, Slc7a12, Ggh, Gpha2, Hnrnpa1, Larp4b, Nme1, Smad5, Cdh1, Ethe1, Sumo3, Acsm2, Grn, Ppp2ca, Pdk2, Gucy1b2, Ak4, Arf4, Popdc2,
Col4a1, Plbd2, Mrfap1, Depp1, Tmed10, Ppm1b, Ddx27, Cstb, Copa, Id3, Mrps12, Kifc1, Rab11b, Cfl1, Cnpy3, Rmnd5a, Tspan3, Plau, Mpc1, Cpq, Upb1, Nr0b2, Pabir1, Cotl1, Gstt3,
Cuta, Mme, Fmo1, Mgst1, Tomm22, Tubb4b, Atp1a3, Usp5, Acy1, Kiaa0930, Slc66a2, Copg1, Emc3, Sema6a, RT1-Da, Cldn7, Selenop, Atp6v0e2, Kcna2, Atp1b3, Cyp2e1, Aadat, Igsf11, Ltbp4, Dusp7,
Rdh10, Tmbim6, Nit1, Rb1, Ndrg1, Ephx1, Pggt1b, Sccpdh, Kgd4, Mtm1, Adi1, Rita1, Tmem147, Pck1, Hibadh, Stmp1, Apoo, Manba, Atp6v1c1, Chpt1, Ube2l3, P4hb, Msrb1, Crtap, Plekhb2,
Hpcal1, Scoc, Umod, Eps8l2, Sdhb, Rpl29, Aldh6a1, Slc31a1, Echs1, Pllp, Ces1c, Iah1, Cycs, Pkig, Fh, Adora3, Csrp1, LOC685548, Mrpl10, Atp5mc3, Canx, Sap30bp, Cndp1, Notch2, Prr3,
Wwc2, Uso1, Slc38a3, Cisd1, Eif4g2, Micos10, Gstp1, Camta2, Mbtps1, Me1, Btg2, Sostdc1, Klk1b3, Slc25a3, Cltc, Tollip, Taldo1, Fbxw5, Bri3, Cdo1, Sgta, Ak3, Sec11a, Kdelr1, Rack1,
Dio1, Thada, Copb2, Cdc42, Cmpk1, Gclm, Hypk, Dcph1, Apcs, Lamtor1, Atp5pb, Hmgn1, Galnt11, Tmed2, Cox15, Rnf5, Pecr, Spp1, Fbp1, Myh9, HIST1H4B, C10h5orf15, Wbp2, Anapc5, Akr1a1,
Ptgds, Anp32e, Wdr83os, Acta2, Timcc, Sec22b, Slc25a10, Ndst1, Psmd3, Vps51, Ca2, Etnk1, Slc25a45, Mcee, Slc7a7, Dusp2, Chd1l, Rnf114, Hsf1, Vdac2, Ubqln1, Srsf5, Hmgcs1, Oxa1l, C1qbp,
Slco1a8, Fbxo6, Emc10, Zfp36l2, Slc22a5, Ctdsp1, Rhoa, Hcfc1r1, Pbld1, Zfp36, Aifm1, Fbxl5, Olfml1, Nherf1, Cdk19, Slco1a1, Tmt1a, Cd74, Pttg1ip, Sert1, Nudt16l1, Bckdk, Ciapin1, Ppp1r1b, Tuba1b,
Cyp1a1, Selenbp1, Maf1, Hsbp1, Got2, Smim14, Pycr2, Smpd1, Acox1, Ptger3, Atp5f1d, Cryz, Coprs, Dpys, Tmem205, C13h1orf115, Rraga, Abtb2, Pmvk, Slc6a18, Cux1-ps1, Higd2a, Cacybp, Ppp1r14a, Hk1,
Epcam, Nudt4, Slc27a2, Gc, Uba2, Folr1, Slc37a4, Psma1, Gclc, Cltrn, Bkgd, Abhd14b, Pnp, Degs1, Bzw1, Agxt2, Eci3, Cd63, Egf, Chd7, Cib1, Coa5, Txnip, Cxcl12, Tpm4,
Rrp7a, Sptbn1, Tln2, Ankrd13c, Gsta2, Muc17, Ldha, Map2k1, Plac8, Atp5f1a, Dmgdh, Cox5a, Apbb2, Dstn, Mllt6, Ldhb, Dpp4, Acss2, Pgam1, Hfe, Cyp51, Clcnka, Tsc22d1, Ctbp1, Bgn,
Gadd45a, Snw1, Msh2, Ivns1abp, Sypl1, Slk, Parp2, Trim28, Ezr, Gatm, Prdx1, Tram1, Sparc, Abhd17c, Atp5mc2, Slc6a8, Barhl1, Hnmt, Pccb, Rnasek, Ndufs7, Agrn, Ndufaf8, Perp, Tep1,
Ephx2, Lypla2, Ctsd, Psat1, Arid2, Prpsap2, F3, Nipsnap1, Ceacam9, Hnf1b, Macir

Down-regulated or lower (189):
Abcc4, Acaa2, Acadl, Acadvl, Acot9, Acsl4, Ahcy, Alad, Alcam, Anxa1, Apoe, Atp1b1, Atp2b1, Atp5mc1, Atp5mf, Babam2, Bag3, Bckdhb, Bola1, Brk1, Capn1, Cdhr5, Chchd3, Cic, Cmbl,
Cnn3, Comt, Cops2, Cops4, Cops6, Coro1b, Cox7b, Crym, Csde1, Ctsh, Dcxr, Ddc, Defb1, Dgkg, Dnajc15, Dyrk2, Eef2, Eif4e, Eif5, Enpep, Eps8, Fahd2a, Fmc1, Fos, Fth1,
Fxyd2, Gal, Gchfr, Glod5, Glul, Gpr21, Gpx3, Grpel1, Gsta3, Hao2, Hddc2, Hdip1, Hexa, Hrg, Hsd11b2, Hspa8, Hspe1, Ibsp, Inhbe, Ints13, Ip6k1, Irf2bpl, Jmjd1c, Klf6, Krt7,
Lamp2, Laptm4b, Ldhal1, LOC100125365, Lrp2, Ltap1, Luc7l2, Macrod1, Mcrip2, Med1, Mrpl15, Mrpl45, Mrps33, Msl2, Mtarc2, Mterf4, Mxd4, Ncoa1, Ndufa5, Ndufb7, Ndufb8, Ndufs2, Ndufv2, Nedd8, Nf1,
Nfe2l2, Nlgn2, Nme2, Nomo1, Nr1h4, Nsmaf, Nt5e, Nudt7, Osgin1, Pacc1, Pank4, Park7, Pcca, Pdcd2, Pdpk1, Pfdn5, Pgcka1, Pitpnb, Plpp3, Pmpca, Pnrc1, Polr2f, Prdx2, Prelid1, Psma4,
Psma5, Psmb3, Psmc2, Psme2, Ptcd3, Pts, Ran, Rbbp7, Rbis, Rbp1, RGD1561181, Rpl10, Rpl10a, Rpl12, Rpl21, Rpl23, Rpl32, Rpl35a, Rpl39, Rpl6, Rps11, Rps15, Rps17, Rps19, Rps20,
Rps3a, Rps6, Rpsa, Sar1b, Sars1, Sat2, Secisbp2l, Selenow, Slc19a1, Slc22a12, Slc25a30, Son, Spp2, Stmn1, Stt3b, Tbca, Tceal9, Tgoln2, Timm10, Timm13, Tmem11, Tmem256, Tmem97, Trak1, Txn1,
Tyrobp, Uqcc2, Uqcrc2, Uqcrh, Urod, Use1, Uty, Vdac3, Vegfa, Washc3, Wbp1l, Xylb, Ybx1, Zfp36l1
